Genes Changed In HDACi 106 Treated Vs Untreated Friedreich Ataxia Carrier Blood Cells GSE30933
Homo sapiens, Enrichr library HDSigDB Human 2021

Study: GSE30933
Set type: gene signatures collected for Huntington's disease research
Resource: https://www.hdinhd.org/

Genes (1929):
A4GALT, ABCA3, ABCA7, ABCB1, ABCB10, ABCE1, ABHD12, ABHD8, ABI1, ABLIM1, ACACB, ACADM, ACADVL, ACCS, ACO2, ACOT7, ACOT9, ACOX1, ACP6, ACRBP, ACSF2, ACSL1, ACTA2, ACTN4, ACTR3,
ACTR6, ACTR8, ACYP1, ADAM15, ADAM28, ADAMTS4, ADAMTS6, ADAMTSL5, ADAP1, ADARB1, ADCK1, ADCK5, ADCY4, ADGRA2, ADGRL1, ADHFE1, ADI1, ADM2, ADORA3, ADPRH, ADRB2, ADSS2, AEN, AFG1L, AHDC1,
AHRR, AK1, AK2, AK3, AKAP17A, AKAP17BP, AKAP7, AKAP8L, ALDH5A1, ALDH6A1, ALDOC, ALG13, ALG5, ALG8, ALOX5, ALPL, ALS2CL, ALYREF, AMD1, AMDHD1, AMOT, AMT, ANAPC13, ANG, ANGPTL6,
ANKDD1A, ANKRD55, ANKRD6, ANKZF1, ANO8, ANXA2, ANXA2P2, AP1B1, AP1G2, AP3M2, AP4B1, APBA3, APBB3, APOBR, APOC1, APOC2, APOOL, ARAP3, ARGLU1, ARHGAP32, ARHGAP33, ARHGAP4, ARID3B, ARL15, ARL2BP,
ARL3, ARL4A, ARL6IP1, ARMC10, ARMC6, ARMCX2, ARMCX4, ARMCX5-GPRASP2, ARPIN, ARSB, ASAP3, ASB6, ASGR1, ASIC3, ASNS, ASPHD2, ASPRV1, ATF5, ATG16L2, ATG7, ATL3, ATP23, ATP2A2, ATP2B4, ATP6AP1L,
ATP6V0A1, ATP6V0A2, ATP6V0E2, ATP6V1E2, ATP6V1F, ATP6V1H, ATXN7L2, AVPI1, AXIN2, AZI2, B4GALNT4, B4GALT3, B4GALT4, B9D2, BAALC, BAIAP2L2, BAIAP3, BANF1, BANK1, BAZ1A, BCAT2, BCCIP, BCKDHA, BCKDHB, BCL11A,
BCL6, BCL9, BCORL1, BET1L, BEX3, BICDL1, BID, BLNK, BLOC1S5, BLVRB, BLZF1, BMERB1, BMP2K, BOD1, BOD1L2, BORCS6, BPNT1, BPNT2, BRAT1, BRCC3, BRICD5, BSDC1, BSPRY, BTBD1, BTK,
BTN2A1, BTN2A2, BTN2A3P, C1QBP, C1QC, C1QTNF6, C1RL, C8orf44-SGK3, CA11, CACNA1F, CACNA2D3, CADM1, CALM2, CALR, CALY, CAMK2N1, CANX, CAPN1, CAPN11, CAPN12, CAPN3, CAPN5, CAPRIN2, CARD10, CARD19,
CARD6, CARD9, CASD1, CAST, CAVIN1, CBX2, CBX7, CCDC106, CCDC136, CCDC14, CCDC32, CCDC34, CCDC66, CCDC88B, CCL18, CCL2, CCL3, CCL3L1, CCL3L3, CCM2L, CCNB1IP1, CCND1, CCND2, CCNG1, CCNL2,
CCNYL1, CCNYL2, CCNYL3, CCP110, CCR1, CCR3, CCR9, CCT3, CCT6A, CD163, CD1D, CD244, CD302, CD38, CD3E, CD5, CD52, CD6, CD70, CD79A, CD84, CD96, CDA, CDC23, CDC37,
CDC42EP4, CDC42EP5, CDC50B, CDC7, CDCA7L, CDCP1, CDH23, CDK12, CDK2, CDK5RAP3, CDK6, CDK9, CDKN1C, CDKN2C, CDR2L, CDV3, CEL, CENATAC, CENPE, CENPP, CENPT, CENPV, CEP135, CEP152, CEP20,
CEP68, CEP70, CEP85, CEP95, CERS2, CES4A, CETN2, CFAP36, CFAP410, CFP, CGAS, CGN, CHCHD3, CHMP2B, CHMP5, CHP1, CHST10, CHST12, CKB, CLDN12, CLDN15, CLDN7, CLDND2, CLEC12A, CLEC4A,
CLEC5A, CLEC7A, CLIP3, CLK1, CLYBL, CMKLR1, CMPK2, CMTM4, CMTM8, CMTR2, CNFN, CNIH1, CNOT12, CNPY3, CNPY4, CNTLN, CNTNAP1, CNTNAP2, COA4, COBLL1, COL18A1, COL1A1, COL6A2, COL6A3, COL7A1,
COL9A2, COLEC12, COLQ, COMMD10, COMMD8, COPRS, COQ10A, COQ2, CORO6, COX19, COX7B, CPA5, CPEB4, CPLX1, CPNE1, CPNE8, CPSF4, CPT1B, CPT1C, CR2, CRAT, CREBBP, CRIP1, CRIP2, CRISPLD2,
CRLF3, CROCC, CRTAP, CRYGS, CSAD, CSF3R, CSNK1E, CSNK1G2, CST6, CSTF2, CTC1, CTIF, CTLA4, CTNNAL1, CTNNB1, CTPS1, CTSF, CTSK, CTSL, CTSV, CTSZ, CUBN, CUL5, CWC27, CXCL1,
CXCL12, CXCL2, CXCL3, CXCR1, CXCR6, CYB5D1, CYB5R4, CYFIP2, CYP20A1, CYP2R1, CYP2S1, CYP4F22, CYRIB, CYTH4, DAGLB, DARS2, DAZAP2, DBN1, DCHS1, DCK, DCUN1D1, DDIT4, DDT, DDTL, DDX10,
DDX24, DDX49, DDX6, DDX60, DEF8, DEFA5, DENND2C, DENND3, DENR, DEPTOR, DERA, DGAT1, DGCR6, DGCR6L, DGKA, DHDH, DHRS1, DHRS13, DHRS4, DHRS4L1, DHRS4L2, DHRSX, DHX58, DIDO1, DIP2B,
DIPK2A, DIS3L, DIXDC1, DLAT, DLD, DLK2, DLL1, DMAC1, DMAC2L, DNAAF11, DNAAF5, DNAH1, DNAJA4, DNAJB11, DNAJB12, DNAJB2, DNAJC12, DNAJC25, DNAJC25-GNG10, DNAJC3, DNHD1, DNM1, DNM1L, DOCK7, DOCK9,
DOK2, DOK4, DOLK, DPH2, DPP3, DR1, DRAP1, DRC9, DSC2, DTD2, DTX3, DTX3L, DUS3L, DUSP1, DUSP14, DYNLRB1, DYRK1A, DYRK3, DYSF, E2F3, E2F5, EAF2, EBNA1BP2, ECHDC2, ECRG4,
EEF1A2, EFEMP2, EFHD1, EFNA1, EGR1, EIF2AK2, EIF2B3, EIF3A, EIF4G3, ELANE, ELAPOR1, ELL2, ELOVL1, ELOVL4, EMC1, EMC7, EMD, EML2, EML3, ENC1, ENDOG, ENG, ENO2, ENO3, ENOX2,
EPAS1, EPC1, EPHA1, EPHB6, EPM2A, EPM2AIP1, EPN2, EPSTI1, ERICH1, ERP27, ESF1, ESR1, ETFA, ETNK1, EVL, EXOSC3, EXOSC6, EXTL2, F12, F13A1, F2RL1, FAAH, FADS3, FAHD2A, FAHD2B,
FAM174A, FAM181B, FAM184A, FAM193B, FAM234A, FAM241B, FAM3A, FAM43A, FAM91A1, FAN1, FANCD2, FANCE, FARS2, FASTKD2, FBLN5, FBN2, FBXL15, FBXL16, FBXO2, FBXO28, FBXO44, FBXO6, FCER1A, FCER2, FCHO1,
FCRL1, FCRL2, FCSK, FDXR, FECH, FERMT3, FEZ1, FEZ2, FFAR2, FGD2, FGD3, FGF11, FGF9, FGFRL1, FH, FHIP2B, FHL1, FHOD1, FILIP1L, FKBP1A, FKBP1C, FLOT1, FLT4, FLVCR2, FLYWCH1,
FNBP4, FNDC11, FOLR2, FOLR3, FOS, FOXC1, FOXD1, FOXD2, FOXO4, FPR1, FRMD3, FRMD4A, FRMD6, FRS3, FSD1, FUBP1, FUCA2, FUOM, FXYD1, FXYD2, FXYD5, FXYD7, FYB1, FYCO1, FYN,
FZD3, GABBR1, GAL3ST4, GALK1, GALK2, GALNT1, GALR2, GAMT, GAR1, GARRE1, GASK1B, GBE1, GCA, GCAT, GCHFR, GDI2, GDPD3, GDPD5, GEMIN6, GFI1, GFM1, GFOD2, GIMAP8, GLS, GLS2,
GLUL, GMIP, GNA11, GNB4, GNG8, GNL1, GNL3L, GNRH1, GOLGA7B, GOLIM4, GOLT1B, GOSR2, GPAT3, GPATCH4, GPC2, GPN1, GPR137B, GPR171, GPR183, GPR34, GPR68, GPR84, GPRASP2, GPX3, GRIN3B,
GRK5, GRWD1, GSE1, GSPT2, GSTM1, GSTM3, GSTM5, GSTO2, GTF2B, GTF2E1, GTF2F1, GTF2F2, GTF2H3, GTF2IRD1, GTF2IRD2, GTF2IRD2B, GTF3C6, GUF1, GZMA, GZMK, H1-10, H1-2, H2AC4, H2AC8, H2AJ,
H2BC5, H3C13, H3C14, H3C15, H4C1, H4C11, H4C12, H4C13, H4C14, H4C15, H4C16, H4C2, H4C3, H4C4, H4C5, H4C6, H4C8, H4C9, HABP4, HACD2, HAMP, HAPLN4, HAVCR2, HAX1, HCFC1,
HCFC1R1, HCN3, HDAC3, HDDC3, HDGF, HDHD3, HEATR3, HEBP1, HEMK1, HES5, HESX1, HEXD, HINT3, HIP1R, HK3, HLA-DOA, HM13, HMGCL, HMOX1, HNMT, HNRNPA3, HNRNPDL, HOOK2, HOXB7, HPSE,
HSD17B6, HSD17B8, HSF4, HSP90AA1, HSP90AA4P, HSPA2, HSPA4, HSPA9, HSPH1, HTRA1, HYOU1, IBTK, ICAM1, ICAM2, ICAM4, ICAM5, ICOS, ID2, ID3, IDH1, IDH2, IER3IP1, IER5, IFI27, IFI27L1,
IFI27L2, IFI35, IFI44, IFIH1, IFIT1, IFIT1B, IFIT3, IFITM2, IFITM3, IFT25, IGF2BP2, IGSF6, IL11RA, IL16, IL18R1, IL18RAP, IL1A, IL24, IL3RA, IL6, IL6ST, ILF3, IMPA1, IMPDH1, INO80D,
INPP4B, INSIG1, INTS2, INTS7, IPO4, IPO7, IQCK, IQGAP3, IRF1, IRF2, IRF3, IRF6, ISOC2, ISYNA1, ITGA2B, ITGA3, ITGA4, ITGA5, ITGAM, ITGB1BP2, ITGB7, ITM2C, ITPA, ITPKB, ITPR3,
IZUMO4, JAG2, JAML, JARID2, JCHAIN, JMJD7-PLA2G4B, JSRP1, JUP, KANK3, KAT6B, KAT8, KCND1, KCNG1, KCNH3, KCNJ5, KCNK13, KCNMA1, KCNMB1, KCNN4, KCTD17, KCTD21, KDELR2, KHNYN, KIAA0040, KIAA0513,
KIF5B, KIFC2, KIR2DL1, KIR2DL2, KIR2DL3, KIR2DL4, KIR2DL5A, KIR2DL5B, KIR2DP1, KIR2DS1, KIR2DS2, KIR2DS3, KIR2DS4, KIR2DS5, KIR3DL1, KIR3DL2, KIR3DL3, KIR3DP1, KIR3DS1, KISS1R, KLF12, KLHDC1, KLHL22, KLHL9, KLRG1,
KMO, KMT5C, KPNA3, KRI1, KRT72, L3HYPDH, L3MBTL3, LACC1, LACTB, LAD1, LAIR1, LAIR2, LAMA5, LAMC1, LAMTOR4, LANCL2, LAP3, LAPTM4B, LARP7, LCAT, LCLAT1, LCN12, LDLR, LGALS4, LGALS9,
LGALS9B, LGALS9C, LIG1, LILRA1, LILRA2, LILRA3, LILRA4, LILRA6, LILRB1, LILRB2, LILRB5, LIN9, LLGL1, LMBR1L, LPCAT4, LPIN1, LRCH4, LRFN4, LRG1, LRIG1, LRP5, LRP8, LRRC1, LRRC20, LRRC28,
LRRC56, LSM1, LSM12, LSP1, LST1, LTA4H, LTB4R, LTBP4, LTC4S, LTK, LXN, LY9, LY96, LYPD3, LYPLA1, LZIC, LZTR1, LZTS1, LZTS3, M6PR, MAD2L1, MAD2L2, MAGED1, MAGED2, MAK16,
MAMDC4, MAMLD1, MAN2A2, MAN2B2, MAN2C1, MAOA, MAP3K12, MAP3K20, MAP3K6, MAP3K7CL, MAP4, MAP4K1, MAP4K2, MAPK1, MAPK3, MAPK6, MAPK8IP3, MAPRE3, MARCKSL1, MARCO, MARS2, MAST4, MBD6, MBOAT7, MCCC2,
MCEMP1, MCM4, MCM5, MCM7, MCTP1, MDC1, MDM4, ME1, ME2, MECP2, MED27, MED4, MEIS3, MEIS3P1, MEIS3P2, MEP1A, MESP1, METRN, METTL1, METTL17, MEX3B, MEX3C, MFGE8, MFSD1, MGAT4A,
MGLL, MGP, MIB2, MICA, MICAL1, MICB, MICOS13, MIPEP, MIX23, MLEC, MLLT11, MLLT6, MLPH, MMADHC, MMRN1, MNDA, MOB1B, MON1B, MORC4, MOSPD3, MPDU1, MPHOSPH6, MPP1, MPZ, MPZL1,
MPZL2, MRC1, MRGBP, MRI1, MRPL12, MRPL13, MRPL15, MRPL18, MRPL24, MRPL3, MRPL30, MRPL32, MRPL42, MRPL43, MRPL50, MRPL51, MRPL54, MRPL55, MRPL9, MRPS17, MRPS21, MRPS35, MRPS7, MRTO4, MST1,
MST1L, MT1X, MT2A, MT3, MTARC1, MTCH2, MTDH, MTHFD1, MTHFD1L, MTHFD2, MTIF2, MTM1, MTMR11, MTMR12, MTR, MTURN, MUC1, MUC20, MUTYH, MVB12A, MVD, MX1, MX2, MXD1, MXD3,
MXRA7, MYADM, MYCBP, MYH10, MYH3, MYL6B, MYO10, MYO1A, MYO1E, MYO1G, MYO5A, MYO7A, MYOM1, MYPOP, N4BP2L2, NAA10, NAAA, NABP1, NAGA, NAMPT, NANS, NAPA, NAPB, NBN, NCCRP1,
NCKAP1, NCR3, NDC1, NDFIP2, NDRG2, NDUFA9, NDUFAB1, NDUFB10, NDUFB5, NECTIN3, NEDD4, NEIL1, NELL2, NFAM1, NFE2, NFE2L3, NFKBIB, NFXL1, NHLRC2, NIP7, NIPAL3, NIPSNAP2, NKD2, NKTR, NLGN2,
NLN, NLRP1, NLRP12, NLRP2, NLRP7, NMB, NME1-NME2, NME2, NME2P1, NME3, NME4, NMI, NMRK1, NOCT, NOG, NOL6, NOMO1, NOMO2, NOMO3, NOP16, NOS3, NOXA1, NPAS1, NPDC1, NPHP3,
NQO1, NR1H3, NR2F6, NRAS, NRBP2, NRGN, NRM, NRP1, NRP2, NRSN2, NRTN, NSDHL, NSMCE1, NSMF, NSUN3, NSUN5, NSUN5P2, NT5C3A, NT5C3B, NT5DC2, NT5M, NTN5, NTNG2, NUCKS1, NUFIP2,
NUP205, NUP37, NUPR1, OAS2, OAS3, OCEL1, ODAD3, ODC1, OLR1, OPA3, OPLAH, OPN3, ORMDL1, ORMDL3, OS9, OSBPL10, OSBPL1A, OSGIN1, OTUD4, OTUD5, OVGP1, P2RX1, P3H1, P3H3, P4HA2,
PACSIN1, PAFAH1B3, PAFAH2, PAK1IP1, PAM, PAN2, PAPLN, PAQR4, PARM1, PARPBP, PARVB, PARVG, PASK, PATJ, PAXX, PBDC1, PCBD1, PCCB, PCED1A, PCGF2, PCNX2, PCOLCE, PCSK1N, PCSK5, PDE12,
PDE6H, PDHX, PDIA6, PDLIM7, PDRG1, PDZD4, PDZD7, PEBP1, PELO, PEMT, PES1, PFKFB4, PFKM, PFKP, PFN2, PGA3, PGA4, PGA5, PGAM1, PGAM4, PGAP3, PGD, PGGHG, PGLS, PHACTR1,
PHF13, PHF19, PHLDB1, PHYKPL, PI4K2B, PIAS3, PIDD1, PIEZO1, PIGW, PIK3AP1, PILRB, PIR, PIWIL2, PKN3, PLA2G4B, PLAAT3, PLAC8, PLCD1, PLCG1, PLEK2, PLEKHA4, PLEKHA5, PLEKHA8, PLEKHA8P1, PLEKHB1,
PLEKHF1, PLEKHF2, PLEKHG2, PLEKHG3, PLEKHG4, PLEKHH2, PLK4, PLOD1, PLOD3, PLPP3, PLTP, PLXDC1, PLXNA3, PLXNB1, PLXNC1, PMCH, PMCHL1, PMCHL2, PMEL, PMF1, PMF1-BGLAP, PMP22, PNMA2, PNO1, PNOC,
PNP, PNPLA7, PNPT1, PODXL2, POFUT2, POGLUT3, POLD3, POLD4, POLE3, POLR1C, POLR2D, POLR3D, POLR3F, POMGNT2, POMT1, POU2F1, POU4F1, PPCS, PPDPF, PPFIA3, PPID, PPIG, PPIL3, PPM1D, PPM1N,
PPP1R12C, PPP1R13L, PPP1R16B, PPP1R35, PPP1R3F, PPP1R9B, PPP2CB, PPP2R3B, PPP2R3C, PPP4R4, PRC1, PRDM8, PRG2, PRICKLE1, PRKAA1, PRKAB2, PROS1, PRP4K, PRPF3, PRPF38A, PRR14, PRR7, PRRT2, PRRT3, PRXL2A,
PRXL2C, PSMA4, PSMB5, PSMD11, PSMD14, PSMG1, PSRC1, PSTPIP1, PTAFR, PTGS1, PTH2, PTK2, PTOV1, PTPN7, PTRHD1, PTTG1, PTTG2, PTTG3P, PUDP, PUM3, PUS1, PUS7, PVRIG, PWWP3A, PYHIN1,
QDPR, QKI, QPCT, QTGAL, QTRT2, R3HDM1, RAB11FIP1, RAB11FIP5, RAB24, RAB2A, RAB38, RAB3IL1, RAB3IP, RAB5C, RABAC1, RAD51AP1, RAD9A, RADX, RALA, RALGPS1, RAP1A, RAP1GAP, RAP2A, RAPGEF3, RARRES1,
RASAL1, RASGEF1A, RASGRP3, RASSF4, RASSF7, RB1, RBM18, RBM28, RBM33, RBM34, RBM48, RBMX, RBP7, RBX1, RCN1, RCOR2, RCOR3, RDH13, RDH5, REC8, RECK, REEP6, RELB, RELL2, REM2,
RESF1, REXO5, RFC3, RGL2, RGS11, RGS16, RGS19, RHBDD2, RHEBL1, RHNO1, RHOC, RHOQ, RHOT2, RIMS3, RING1, RIOX1, RIPK3, RMDN1, RNASE2, RNASE3, RNASE4, RNASEH1, RNF135, RNF144A, RNF144B,
RNF157, RNF216, RNF24, RNFT2, RNH1, ROBO3, ROGDI, RP2, RPE, RPEL1, RPF2, RPGRIP1, RPL37, RPL39L, RPP40, RPS21, RPS23, RPS6KA4, RPS6KA5, RRAS, RRP12, RRP15, RRS1, RSBN1L, RSRP1,
RTCA, RTL6, RTN2, RTP4, RUNDC1, RUNDC3A, RUVBL2, SAMD14, SAMD4A, SAMHD1, SAMTOR, SAP30L, SAPCD2, SAR1B, SARM1, SBNO1, SCARB1, SCARF2, SCG3, SCIMP, SCMH1, SCNN1A, SCPEP1, SCYL2, SDCBP,
SEC31B, SECISBP2, SELENOF, SELENOM, SEMA4F, SEPTIN10, SEPTIN3, SEPTIN4, SEPTIN6, SERPINB8, SERPINE2, SERPINI1, SERTAD1, SETDB2, SFPQ, SGCE, SGK1, SGK3, SGPL1, SGSM2, SGSM3, SH2D2A, SH2D3C, SH3BGRL2, SH3BP4,
SH3GLB1, SH3RF1, SHISA2, SHTN1, SIDT2, SIGIRR, SIGLEC1, SIGLEC24P, SIGLECL1, SIK1, SIKE1, SIPA1L2, SIRPB1, SIRPG, SIRT4, SIX5, SKAP1, SLAMF8, SLC16A11, SLC17A7, SLC18A1, SLC18B1, SLC1A3, SLC1A5, SLC20A2,
SLC22A17, SLC25A14, SLC25A16, SLC25A23, SLC25A24, SLC25A34, SLC25A37, SLC25A39, SLC25A40, SLC25A46, SLC26A6, SLC27A1, SLC29A1, SLC29A2, SLC29A3, SLC2A14, SLC2A3, SLC2A8, SLC2A9, SLC30A1, SLC30A5, SLC33A1, SLC33A2, SLC35A2, SLC35B1,
SLC35C1, SLC35D2, SLC35F6, SLC36A1, SLC37A4, SLC38A6, SLC38A7, SLC41A3, SLC43A1, SLC44A1, SLC45A3, SLC49A4, SLC66A3, SLC6A6, SLC7A11, SLC9A9, SLCO2B1, SLCO4C1, SLK, SMAD3, SMAP1, SMARCB1, SMARCD3, SMC2, SMPDL3B,
SNAI3, SNAP23, SNHG11, SNRNP70, SNRPC, SNRPD1, SNRPF, SNRPN, SNURF, SNX20, SNX22, SNX4, SNX5, SOD2, SON, SORT1, SOWAHC, SOX12, SOX8, SP140, SP140L, SPAG7, SPARC, SPAST, SPATS2L,
SPCS2, SPCS3, SPEG, SPG7, SPIB, SPINK2, SPON1, SPRY1, SPRYD4, SPSB1, SPSB2, SPSB3, SQSTM1, SRM, SRP72, SRPK2, SRPRB, SRRM2, SRRT, SSH3, ST6GAL1, ST6GALNAC6, STAB1, STAG2, STAG3,
STARD10, STARD5, STAT4, STEAP3, STING1, STMN3, STPG1, STRADA, STRAP, STX16, STX1A, STX7, SUB1, SUCLA2, SUCNR1, SUGP2, SULF2, SUSD1, SUSD3, SUSD4, SV2A, SWAP70, SYNCRIP, SYNE4, SYNGR1,
SYNGR3, SYNM, SYP, SYT11, SYTL1, SYTL2, SYTL3, SZT2, TACC3, TAF1B, TAF1C, TAF1D, TAF5L, TAFA1, TANGO2, TAOK1, TBC1D10C, TBC1D20, TBCD, TBL1X, TBL1XR1, TBL1Y, TCEA2, TCEA3, TCEAL9,
TCFL5, TCIRG1, TCL1A, TCP1, TEAD2, TECR, TELO2, TENT2, TENT5C, TEPSIN, TFRC, TGM2, THEM6, THRAP3, TIGAR, TIMM10, TIMM21, TJP3, TKFC, TLCD3B, TLR2, TM2D1, TM4SF19, TM6SF1, TM7SF2,
TMC4, TMCC2, TMED7, TMED7-TICAM2, TMEM106C, TMEM126A, TMEM140, TMEM141, TMEM144, TMEM145, TMEM14A, TMEM14B, TMEM14C, TMEM14DP, TMEM14EP, TMEM158, TMEM169, TMEM175, TMEM192, TMEM26, TMEM268, TMEM44, TMEM45B, TMEM50B, TMEM52B,
TMEM59L, TMEM71, TMEM74B, TMEM9, TMEM94, TMOD4, TMUB1, TMX1, TMX2, TNFRSF17, TNFRSF1B, TNFRSF21, TNFRSF25, TNFSF13, TNFSF4, TNK2, TNNT1, TNPO1, TOP3B, TOPBP1, TOR3A, TOR4A, TP53, TP53I13, TPM2,
TPM4, TPST1, TPTEP2-CSNK1E, TRABD, TRAF3IP3, TRAK1, TRAPPC8, TRIB2, TRIB3, TRIM37, TRIM46, TRIM69, TRIM7, TRIP10, TRNP1, TRNT1, TRPC1, TRPM4, TRPT1, TRPV2, TSEN2, TSEN54, TSHZ3, TSPAN13, TSPAN3,
TSPAN32, TSPAN4, TSPAN7, TSPAN9, TSPYL2, TTC13, TTC21A, TTC27, TTC39C, TUBA1A, TUBA1C, TUBB3, TUBB4A, TUBB4B, TUBG2, TUFT1, TUT1, TUT4, TXLNB, TXNDC15, TXNDC17, TYK2, UBAC2, UBE2K, UBE2L3,
UBE2L5, UBE2N, UBE2NL, UBFD1, UBQLNL, UBTD1, UCHL3, UCKL1, UCP2, UFC1, UFM1, UGDH, UGGT1, UHMK1, ULBP1, ULBP2, ULBP3, ULK1, UNC45A, UNG, UPK1A, UPP1, UQCRC2, URB2, USF2,
USP13, USP18, USP41P, UTP18, UTP23, UVRAG, VAMP1, VAMP3, VAMP5, VASP, VBP1, VCL, VCP, VPS29, VPS35, VPS35L, VPS9D1, VRK1, VWF, WAC, WASH2P, WASH3P, WASH4P, WASH6P, WASHC1,
WASHC2A, WASHC2C, WDCP, WDR12, WDR27, WDR33, WDR54, WDR59, WDR6, WDR77, WDR90, WDR97, WDSUB1, WFS1, WNT1, WNT10A, WNT10B, WRAP73, WSB2, WTAP, XPC, XPNPEP2, XPO1, YAF2, YIF1B,
YJEFN3, YPEL1, YPEL3, YPEL4, YTHDC1, ZAP70, ZBTB16, ZBTB21, ZBTB3, ZBTB48, ZBTB5, ZDHHC11, ZDHHC11B, ZDHHC19, ZDHHC24, ZFAND2B, ZFP2, ZFP90, ZFX, ZFYVE16, ZFYVE21, ZGPAT, ZMIZ2, ZMPSTE24, ZMYND10,
ZMYND11, ZMYND15, ZMYND19, ZNF185, ZNF213, ZNF219, ZNF24, ZNF250, ZNF274, ZNF280D, ZNF362, ZNF365, ZNF518B, ZNF526, ZNF541, ZNF580, ZNF607, ZNF641, ZNF692, ZNF746, ZNF76, ZNF775, ZNF821, ZNF827, ZNHIT2,
ZP3, ZPR1, ZSCAN18, ZSCAN29
